Organism: Homo sapiens
Source: Enrichr library LINCS L1000 Chem Pert Consensus Sigs
Set type: genes differentially expressed after treatment with a drug or compound
Resource: https://maayanlab.cloud/sigcom-lincs/#/Download

Up-regulated or higher (244):
ACAT2 AHR AK4 ALDH2 ANXA6 APOC1 ARF6 ARHGDIB ARHGEF40 ARMCX6 ASCL1 ASS1 ATP5MG ATP6V1D ATP6V1H BACE1 BARD1 BBX BEX3 BPHL C2CD2 C3 C7 CA12 CA2
CCNE2 CD3D CD44 CD9 CDC7 CDCA4 CDH2 CDKN2A CDKN2C CEACAM7 CHEK1 CHEK2 CHI3L1 CIAO3 CLEC11A CMPK1 CNOT4 COL6A1 COPZ2 CP CPT1A CRABP1 CRABP2 CRYZ CTBS
CTSS CX3CR1 CXCL12 CXCL14 CXCL2 CXCL8 CYBA CYP4B1 DEFB1 DGLUCY DHFR DLAT DLD DOK5 DPY19L4 DUSP6 EAPP ECHDC3 EI24 EMP2 ENC1 ESR1 EVI2A FABP5 FADS1
FAM107A FBXO28 FCGBP FDX1 FERMT1 FGF1 FJX1 FKBP3 FNBP1 FOXD1 G0S2 GAL GINS1 GLDC GMFG GPRC5A GSPT2 GSTM3 GTF2E1 GTPBP8 HAL HBB HELLS HMMR HOPX
HOXC10 HOXC6 HSPA8 HTRA1 IFI16 IFNAR2 IGFBP2 IGFBP4 IKBKE IL7R INAVA ITM2C KCTD12 KDM5D KLK10 KLK11 KLK6 KLK8 KRT1 L1TD1 LAMP5 LCN2 LEFTY1 LMNB1 LMO2
LPAR1 LPAR2 LRRC41 LSM5 LTBP2 LY75 LYPLA1 MAOB MDK MELK MGP MMP15 MRPL15 MRPS33 MSLN MT1E MT1F MT1H MT1HL1 MT1X MT2A MUC4 MUC5B MYBL1 NDUFB1
NME3 NPIPB3 NPTX2 NRIP3 NRN1 NUP93 NVL OLFML3 PADI2 PAPSS2 PBK PIGK PLAAT3 PLAAT4 PLAUR PLIN2 PLK1 PNMA8A PNPLA3 POLE2 POLR3G PPARG PPP1R13B PRKACB PRPF4
PRRG1 PTEN PTGDS PTS PTX3 RAB13 RAD54B RDH11 RFTN1 RGS4 RPL39L RPP40 RPS4Y1 RRS1 RTCA RUVBL1 S100A11 S100A8 S100A9 SALL2 SCG5 SDHD SELL SERINC5 SHB
SLC25A14 SLC39A8 SLC4A4 SLPI SORBS3 SORL1 SP110 SPA17 SPARC SPINK5 SQOR SRGN SSBP2 STEAP1 STIMATE STK17A STUB1 SYNM TCF7 TCN1 TFAP2C TFPI TFPI2 THBS2 TIMM8B
TIMM9 TMEM176B TMEM45A TNFAIP3 TRAPPC3 TSPAN3 TYRP1 UCHL1 UQCRH VSNL1 VTCN1 VTI1B WDTC1 WFDC2 WT1 XPO7 ZNF423 ZNF721 ZW10

Down-regulated or lower (245):
CEACAM1, CREB1, TTN, CAVIN2, ACE2, ASL, ENPP2, CD46, DEFA5, INSM1, MMRN1, HERPUD1, DPP4, NEU1, SCD, DEPP1, SI, TGM2, PGC, CDK5RAP3, CXCL9, SLC38A2, SNRPB, AKR1C1, ZKSCAN1,
REG1B, MYBPC2, TOX3, RANBP1, SPP1, TGFA, TUFT1, PNKP, SMAD7, TLR4, PLOD2, ASPN, STAT1, ACKR3, MAN2A1, NFE2L1, E2F2, ATF4, SLC7A5, MERTK, INHBA, EXOSC4, AKR1C3, DHRS11, GALNT3,
TGFBR2, ATP11B, GOLGA8A, RPL10, IFNG, SMARCA1, TPD52L1, OSBPL10, ANKRD10, FSTL3, PLD3, TBC1D9, CCL8, ITGA6, ISG15, HEBP1, PER3, PDK4, KLHL41, PSMD3, TMEM259, KRT16, PHACTR2, PIN1, GLS,
OAT, GSTA1, CCNL2, PIEZO1, AKAP9, COG7, GNA11, IDO1, MYH3, KRT5, SFN, AKR1C2, ARFGAP3, POSTN, COCH, ADIPOR2, LGR4, MPP1, FASN, P2RY14, SORBS1, CPD, CYBRD1, SH3GLB2, ACLY,
REG3A, MMP12, MYL1, PDE4DIP, MTTP, NFATC3, SLC39A14, PERP, FZD5, AZGP1, TNNC1, DACH1, ABCC5, DLC1, ANXA3, CITED2, TACSTD2, UCKL1, SLC3A2, PRMT1, SERPINI1, SH3BP4, TNFSF10, MFAP5, MAP2K2,
AP2M1, PLAGL2, PDLIM5, MANSC1, SIK1, GSN, IRF6, PPM1H, KANK1, PDGFC, STK38L, PALMD, APOC3, PXDC1, PGAP3, SCGB1D2, ARAP2, GPD1L, CLIC3, P4HB, ID1, ELL2, PIGB, NDRG1, CRISP3,
SMAD1, GRB7, FOSL2, AKAP8L, ARL4A, SRC, PMP22, JUP, AGR2, REG1A, IFI44L, GNAS, ACTC1, TNNT1, CDC34, PPP1R15A, FBN1, PLA2G7, ATP13A2, CKM, GADD45A, HMOX1, LDB3, EPB41L3, FLNA,
GCLC, KRT6A, DLG1, HSPB7, NPTN, NEK7, MAPK6, MAN1A1, HGS, HSPA4, UBE2M, SIAH2, TNNC2, RNASE1, YME1L1, BSG, GASK1B, CCNG2, HOOK2, PSD4, PIP5K1B, DLX5, CYFIP2, MS4A4A, KCNK3,
APOB, EIF2AK3, RNFT1, CPA3, ALDH1A1, PRG2, MYL2, KIF5B, SRSF1, PRSS8, PDE8B, DNM1L, RELB, TM4SF1, ASNS, STAM, SLC7A1, MAP7, GPR87, CHAC1, HPGD, COBLL1, MYH2, ACTA1, AHCYL1,
FHL1, JUNB, RC3H2, NAPA, SEC14L1, KRT17, GRIA2, TGFB1, RTN2, CXCL11, TYMP, CD40, ATP8A1, ITGB4, MCTP1, ZNF589, ABCB1, HEPH, AKR1B1, IFRD2

Set: Milrinone
